Organism: Homo sapiens
Source: Enrichr library LINCS L1000 Chem Pert
Set type: genes differentially expressed after treatment with a drug or compound
Resource: https://clue.io/

Up-regulated or higher (128):
- ACP1 (acid phosphatase 1)
- ACP2 (acid phosphatase 2, lysosomal)
- ACTN2 (actinin alpha 2)
- ADAMTS13 (ADAM metallopeptidase with thrombospondin type 1 motif 13)
- ADAMTS5 (ADAM metallopeptidase with thrombospondin type 1 motif 5)
- ADCY2 (adenylate cyclase 2)
- ADCYAP1 (adenylate cyclase activating polypeptide 1)
- ADH5 (alcohol dehydrogenase 5 (class III), chi polypeptide)
- AKAP8L (A-kinase anchoring protein 8 like)
- AKR1C2 (aldo-keto reductase family 1 member C2)
- ALMS1 (ALMS1 centrosome and basal body associated protein)
- ANP32A (acidic nuclear phosphoprotein 32 family member A)
- APOBEC3A (apolipoprotein B mRNA editing enzyme catalytic subunit 3A)
- APOBEC3B (apolipoprotein B mRNA editing enzyme catalytic subunit 3B)
- ARHGEF6 (Rac/Cdc42 guanine nucleotide exchange factor 6)
- ARID5A (AT-rich interaction domain 5A)
- ASRGL1 (asparaginase and isoaspartyl peptidase 1)
- ATP11B (ATPase phospholipid transporting 11B (putative))
- ATP2C1 (ATPase secretory pathway Ca2+ transporting 1)
- BATF (basic leucine zipper ATF-like transcription factor)
- BCR (BCR activator of RhoGEF and GTPase)
- BIRC2 (baculoviral IAP repeat containing 2)
- BTF3P11 (basic transcription factor 3 pseudogene 11)
- C2CD5 (C2 calcium dependent domain containing 5)
- C5 (complement C5)
- CA4 (carbonic anhydrase 4)
- CACNA1D (calcium voltage-gated channel subunit alpha1 D)
- CACTIN (cactin, spliceosome C complex subunit)
- CBLL1 (Cbl proto-oncogene like 1)
- CCL25 (C-C motif chemokine ligand 25)
- CD40 (CD40 molecule)
- CDC20 (cell division cycle 20)
- CDH3 (cadherin 3)
- CDHR1 (cadherin related family member 1)
- CEBPZ (CCAAT enhancer binding protein zeta)
- CEP76 (centrosomal protein 76)
- CFAP410 (cilia and flagella associated protein 410)
- CHRDL1 (chordin like 1)
- CHRNA9 (cholinergic receptor nicotinic alpha 9 subunit)
- CHST5 (carbohydrate sulfotransferase 5)
- CIZ1 (CDKN1A interacting zinc finger protein 1)
- CLDN7 (claudin 7)
- CLTA (clathrin light chain A)
- CNTN1 (contactin 1)
- COL8A2 (collagen type VIII alpha 2 chain)
- COTL1 (coactosin like F-actin binding protein 1)
- CPD (carboxypeptidase D)
- CPED1 (cadherin like and PC-esterase domain containing 1)
- CROCC (ciliary rootlet coiled-coil, rootletin)
- CRTAP (cartilage associated protein)
- CRY2 (cryptochrome circadian regulator 2)
- CYP1A2 (cytochrome P450 family 1 subfamily A member 2)
- CYP2W1 (cytochrome P450 family 2 subfamily W member 1)
- DCAF10 (DDB1 and CUL4 associated factor 10)
- DEFB1 (defensin beta 1)
- DENR (density regulated re-initiation and release factor)
- DHX9 (DExH-box helicase 9)
- DIAPH1 (diaphanous related formin 1)
- DNAH3 (dynein axonemal heavy chain 3)
- DNMT3L (DNA methyltransferase 3 like)
- DRD2 (dopamine receptor D2)
- DSG2 (desmoglein 2)
- DTL (denticleless E3 ubiquitin protein ligase adapter)
- DYNC2LI1 (dynein cytoplasmic 2 light intermediate chain 1)
- EDA (ectodysplasin A)
- EMC7 (ER membrane protein complex subunit 7)
- ENSA (endosulfine alpha)
- ENTREP3 (endosomal transmembrane epsin interactor 3)
- EP400 (E1A binding protein p400)
- EPN2 (epsin 2)
- ERLIN1 (ER lipid raft associated 1)
- EZH1 (enhancer of zeste 1 polycomb repressive complex 2 subunit)
- FAM20B (FAM20B glycosaminoglycan xylosylkinase)
- FBXL5 (F-box and leucine rich repeat protein 5)
- FRS3 (fibroblast growth factor receptor substrate 3)
- FSCN1 (fascin actin-bundling protein 1)
- GDI2 (GDP dissociation inhibitor 2)
- GNB5 (G protein subunit beta 5)
- GPR12 (G protein-coupled receptor 12)
- GRID2 (glutamate ionotropic receptor delta type subunit 2)
- GRIK1 (glutamate ionotropic receptor kainate type subunit 1)
- GUCY1B1 (guanylate cyclase 1 soluble subunit beta 1)
- GUCY1B2 (guanylate cyclase 1 soluble subunit beta 2 (pseudogene))
- GYG1 (glycogenin 1)
- HDAC6 (histone deacetylase 6)
- HFE (homeostatic iron regulator)
- HNF4A (hepatocyte nuclear factor 4 alpha)
- HNRNPH2 (heterogeneous nuclear ribonucleoprotein H2)
- HSD17B11 (hydroxysteroid 17-beta dehydrogenase 11)
- IAPP (islet amyloid polypeptide)
- IARS1 (isoleucyl-tRNA synthetase 1)
- IL22RA1 (interleukin 22 receptor subunit alpha 1)
- ITGA4 (integrin subunit alpha 4)
- ITGA8 (integrin subunit alpha 8)
- JUN (Jun proto-oncogene, AP-1 transcription factor subunit)
- KAZN (kazrin, periplakin interacting protein)
- MAIP1 (matrix AAA peptidase interacting protein 1)
- MNAT1 (MNAT1 component of CDK activating kinase)
- MPIG6B (megakaryocyte and platelet inhibitory receptor G6b)
- NARS1 (asparaginyl-tRNA synthetase 1)
- NAXD (NAD(P)HX dehydratase)
- NOTCH1 (notch receptor 1)
- NPC1 (NPC intracellular cholesterol transporter 1)
- NPRL3 (NPR3 like, GATOR1 complex subunit)
- PHKB (phosphorylase kinase regulatory subunit beta)
- PLCE1 (phospholipase C epsilon 1)
- PLXNA1 (plexin A1)
- PMP22 (peripheral myelin protein 22)
- POLE2 (DNA polymerase epsilon 2, accessory subunit)
- PPARG (peroxisome proliferator activated receptor gamma)
- PPFIBP1 (PPFIB scaffold protein 1)
- PPP1R14B (protein phosphatase 1 regulatory inhibitor subunit 14B)
- PRKAG2 (protein kinase AMP-activated non-catalytic subunit gamma 2)
- PTK2B (protein tyrosine kinase 2 beta)
- RFPL2 (ret finger protein like 2)
- RPA2 (replication protein A2)
- SGF29 (SAGA complex associated factor 29)
- SLC25A13 (solute carrier family 25 member 13)
- SNCA (synuclein alpha)
- SOX11 (SRY-box transcription factor 11)
- STX1A (syntaxin 1A)
- TBC1D1 (TBC1 domain family member 1)
- THAP11 (THAP domain containing 11)
- TRIM13 (tripartite motif containing 13)
- UTP25 (UTP25 small subunit processome component)
- VCAN (versican)
- VEGFA (vascular endothelial growth factor A)
- XK (X-linked Kx blood group antigen, Kell and VPS13A binding protein)

Down-regulated or lower (32):
- CDK16 (cyclin dependent kinase 16)
- CCND3 (cyclin D3)
- AURKA (aurora kinase A)
- FGA (fibrinogen alpha chain)
- ANO2 (anoctamin 2)
- EML3 (EMAP like 3)
- AMPD2 (adenosine monophosphate deaminase 2)
- XBP1 (X-box binding protein 1)
- CHRNA2 (cholinergic receptor nicotinic alpha 2 subunit)
- LAX1 (lymphocyte transmembrane adaptor 1)
- HFE (homeostatic iron regulator)
- COX7B (cytochrome c oxidase subunit 7B)
- PHGDH (phosphoglycerate dehydrogenase)
- TSSK2 (testis specific serine kinase 2)
- BMAL1 (basic helix-loop-helix ARNT like 1)
- H2BC8 (H2B clustered histone 8)
- AHCYL2 (adenosylhomocysteinase like 2)
- AHNAK (AHNAK nucleoprotein)
- ARID5B (AT-rich interaction domain 5B)
- FAM120A (family with sequence similarity 120 member A)
- MELK (maternal embryonic leucine zipper kinase)
- CENPS (centromere protein S)
- CENPC (centromere protein C)
- CACNA1I (calcium voltage-gated channel subunit alpha1 I)
- IMPG1 (interphotoreceptor matrix proteoglycan 1)
- SESN1 (sestrin 1)
- MTCL1 (microtubule crosslinking factor 1)
- ATF7IP (activating transcription factor 7 interacting protein)
- NMT1 (N-myristoyltransferase 1)
- DYNLL1 (dynein light chain LC8-type 1)
- MAP3K12 (mitogen-activated protein kinase kinase kinase 12)
- MPP3 (MAGUK p55 scaffold protein 3)

Set: CPC006 A549 6H-cay10594-20.0
